Organism: Homo sapiens
Source: Enrichr library LINCS L1000 Chem Pert
Set type: genes differentially expressed after treatment with a drug or compound
Resource: https://clue.io/

Up-regulated or higher (111):
- ABCD3 (ATP binding cassette subfamily D member 3)
- ABHD2 (abhydrolase domain containing 2, acylglycerol lipase)
- ACAA2 (acetyl-CoA acyltransferase 2)
- ADGRG1 (adhesion G protein-coupled receptor G1)
- AFF1 (ALF transcription elongation factor 1)
- ALDH4A1 (aldehyde dehydrogenase 4 family member A1)
- ALOX5AP (arachidonate 5-lipoxygenase activating protein)
- AMZ2 (archaelysin family metallopeptidase 2)
- ANXA7 (annexin A7)
- AOX1 (aldehyde oxidase 1)
- APEH (acylaminoacyl-peptide hydrolase)
- APMAP (adipocyte plasma membrane associated protein)
- APOBEC3A (apolipoprotein B mRNA editing enzyme catalytic subunit 3A)
- APOBEC3B (apolipoprotein B mRNA editing enzyme catalytic subunit 3B)
- APOE (apolipoprotein E)
- ARFIP1 (ARF interacting protein 1)
- ARID5B (AT-rich interaction domain 5B)
- ASF1A (anti-silencing function 1A histone chaperone)
- ASS1 (argininosuccinate synthase 1)
- ATP2B1 (ATPase plasma membrane Ca2+ transporting 1)
- ATP6V0E1 (ATPase H+ transporting V0 subunit e1)
- AURKA (aurora kinase A)
- BCAP29 (B cell receptor associated protein 29)
- BTBD2 (BTB domain containing 2)
- BUB1 (BUB1 mitotic checkpoint serine/threonine kinase)
- C11orf71 (chromosome 11 open reading frame 71)
- C6orf62 (chromosome 6 open reading frame 62)
- CACNA1I (calcium voltage-gated channel subunit alpha1 I)
- CACNB1 (calcium voltage-gated channel auxiliary subunit beta 1)
- CCDC59 (coiled-coil domain containing 59)
- CCNB2 (cyclin B2)
- CDC14B (cell division cycle 14B)
- CDH1 (cadherin 1)
- CEP68 (centrosomal protein 68)
- CEP85 (centrosomal protein 85)
- CHERP (calcium homeostasis endoplasmic reticulum protein)
- CLU (clusterin)
- COPS8 (COP9 signalosome subunit 8)
- COPZ1 (coat protein complex I subunit zeta 1)
- COPZ2 (coat protein complex I subunit zeta 2)
- CTSE (cathepsin E)
- CYP1A2 (cytochrome P450 family 1 subfamily A member 2)
- CYTH1 (cytohesin 1)
- DAPK1 (death associated protein kinase 1)
- DENR (density regulated re-initiation and release factor)
- DHRS12 (dehydrogenase/reductase 12)
- DRD1 (dopamine receptor D1)
- ENPP1 (ectonucleotide pyrophosphatase/phosphodiesterase 1)
- ENSA (endosulfine alpha)
- EPS8 (EGFR pathway substrate 8, signaling adaptor)
- ERG (ETS transcription factor ERG)
- ERG28 (ergosterol biosynthesis 28 homolog)
- ETF1 (eukaryotic translation termination factor 1)
- FAH (fumarylacetoacetate hydrolase)
- FBXO21 (F-box protein 21)
- FOXG1 (forkhead box G1)
- FRZB (frizzled related protein)
- GATA3 (GATA binding protein 3)
- GLP2R (glucagon like peptide 2 receptor)
- HEMK1 (HemK methyltransferase 1, mitochondrial release factors N(5)-glutamine)
- HLA-DRA (major histocompatibility complex, class II, DR alpha)
- HNF4A (hepatocyte nuclear factor 4 alpha)
- IFT81 (intraflagellar transport 81)
- IL16 (interleukin 16)
- IL1R1 (interleukin 1 receptor type 1)
- INVS (inversin)
- ITFG1 (integrin alpha FG-GAP repeat containing 1)
- ITGB3 (integrin subunit beta 3)
- KAT7 (lysine acetyltransferase 7)
- KDM4C (lysine demethylase 4C)
- LAP3 (leucine aminopeptidase 3)
- LGI1 (leucine rich glioma inactivated 1)
- MAP2K2 (mitogen-activated protein kinase kinase 2)
- MEIS3P1 (Meis homeobox 3 pseudogene 1)
- MIA2 (MIA SH3 domain ER export factor 2)
- MT1G (metallothionein 1G)
- MTMR7 (myotubularin related protein 7)
- NBR1 (NBR1 autophagy cargo receptor)
- NCR3 (natural cytotoxicity triggering receptor 3)
- NPBWR2 (neuropeptides B and W receptor 2)
- NPEPL1 (aminopeptidase like 1)
- NPHP4 (nephrocystin 4)
- NPRL2 (NPR2 like, GATOR1 complex subunit)
- NR2F6 (nuclear receptor subfamily 2 group F member 6)
- NRG1 (neuregulin 1)
- NRSN2 (neurensin 2)
- NRTN (neurturin)
- NTRK2 (neurotrophic receptor tyrosine kinase 2)
- OR10J1 (olfactory receptor family 10 subfamily J member 1)
- PCM1 (pericentriolar material 1)
- PFKL (phosphofructokinase, liver type)
- PHGDH (phosphoglycerate dehydrogenase)
- PKLR (pyruvate kinase L/R)
- PMP22 (peripheral myelin protein 22)
- PMPCA (peptidase, mitochondrial processing subunit alpha)
- PNLIPRP2 (pancreatic lipase related protein 2 (gene/pseudogene))
- PRCP (prolylcarboxypeptidase)
- PRY (PTPN13 like Y-linked)
- PWP1 (PWP1 homolog, endonuclein)
- REEP4 (receptor accessory protein 4)
- RNF34 (ring finger protein 34)
- RPA1 (replication protein A1)
- RREB1 (ras responsive element binding protein 1)
- SMNDC1 (survival motor neuron domain containing 1)
- SMYD3 (SET and MYND domain containing 3)
- SOX11 (SRY-box transcription factor 11)
- ST3GAL6 (ST3 beta-galactoside alpha-2,3-sialyltransferase 6)
- TRIM13 (tripartite motif containing 13)
- TSPYL4 (TSPY like 4)
- WNT7A (Wnt family member 7A)
- WSB2 (WD repeat and SOCS box containing 2)

Down-regulated or lower (56):
- ADCK2 (aarF domain containing kinase 2)
- ADCY2 (adenylate cyclase 2)
- ADCY3 (adenylate cyclase 3)
- ADD3 (adducin 3)
- ANAPC5 (anaphase promoting complex subunit 5)
- ANKRA2 (ankyrin repeat family A member 2)
- APBB2 (amyloid beta precursor protein binding family B member 2)
- ARHGAP19 (Rho GTPase activating protein 19)
- ATP6V1C1 (ATPase H+ transporting V1 subunit C1)
- BHLHE40 (basic helix-loop-helix family member e40)
- CA14 (carbonic anhydrase 14)
- CARMIL1 (capping protein regulator and myosin 1 linker 1)
- CASZ1 (castor zinc finger 1)
- CAT (catalase)
- CCDC22 (CCC complex scaffolding subunit CCDC22)
- CD8B (CD8 subunit beta)
- CDKN2D (cyclin dependent kinase inhibitor 2D)
- CEP72 (centrosomal protein 72)
- CFB (complement factor B)
- CLDN7 (claudin 7)
- CMAS (cytidine monophosphate N-acetylneuraminic acid synthetase)
- COQ6 (coenzyme Q6, monooxygenase)
- DAPK2 (death associated protein kinase 2)
- DAPK3 (death associated protein kinase 3)
- DMAC2 (distal membrane arm assembly component 2)
- ERBIN (erbb2 interacting protein)
- FDFT1 (farnesyl-diphosphate farnesyltransferase 1)
- FOXM1 (forkhead box M1)
- GABBR1 (gamma-aminobutyric acid type B receptor subunit 1)
- GPD2 (glycerol-3-phosphate dehydrogenase 2)
- HOMER2 (homer scaffold protein 2)
- HSD17B11 (hydroxysteroid 17-beta dehydrogenase 11)
- IQCH (IQ motif containing H)
- KLK8 (kallikrein related peptidase 8)
- LAMA2 (laminin subunit alpha 2)
- LAMP5 (lysosome associated membrane protein 5)
- LMX1B (LIM homeobox transcription factor 1 beta)
- NQO1 (NAD(P)H quinone dehydrogenase 1)
- NR3C1 (nuclear receptor subfamily 3 group C member 1)
- NRCAM (neuronal cell adhesion molecule)
- PPID (peptidylprolyl isomerase D)
- PTBP2 (polypyrimidine tract binding protein 2)
- PTPN13 (protein tyrosine phosphatase non-receptor type 13)
- PVR (PVR cell adhesion molecule)
- RAC2 (Rac family small GTPase 2)
- RENBP (renin binding protein)
- SRCAP (Snf2 related CREBBP activator protein)
- SYK (spleen associated tyrosine kinase)
- TBPL1 (TATA-box binding protein like 1)
- TCP11L1 (t-complex 11 like 1)
- TFAP2A (transcription factor AP-2 alpha)
- TMEM97 (transmembrane protein 97)
- XBP1 (X-box binding protein 1)
- ZFAND5 (zinc finger AN1-type containing 5)
- ZNF821 (zinc finger protein 821)
- ZNF862 (zinc finger protein 862)

Gene set: CPC005 HCC515 6H-BRD-A82238138 (budesonide)-10.0
